# Cariporide

Organism: Homo sapiens
Source: Enrichr library LINCS L1000 Chem Pert Consensus Sigs
Set type: genes differentially expressed after treatment with a drug or compound
Resource: https://maayanlab.cloud/sigcom-lincs/#/Download

Up-regulated or higher (246):
NQO1, CPVL, ANXA2, NHERF1, SAP30, IQGAP2, FNDC3B, DLD, CHIC2, ADD3, MT1F, GLRX5, CYBB, QDPR, MSX1, TSPAN8, DHRS2, NUSAP1, NME4, CCND2, NOTCH2, VAMP8, NOTCH2NLA, DEPP1, ZNF185,
CRISP3, GLUD1, UGT2A3, CRYBG1, COMT, HMGCS2, TMEM176B, ZNF267, COG5, ANXA10, PELI2, PGAM1, OLFM4, RAB5IF, RPL13, P4HA1, CETN2, C1RL, NDUFV2, PLCB1, KDELR3, S100A11, CD302, CLEC4A, MT1G,
LASP1, CD14, AK4, AQP9, IL17RB, EIF1AY, FCGBP, FCN1, ATP8B4, MS4A4A, ANXA6, CRP, SERF2, APOBEC3A, ALDH1A1, PFKFB3, QPCT, PHLDA1, MMP7, GSTO1, GLUL, ORAI3, ALDH8A1, MAGEA10, CHPT1,
TFPI, TFEC, NFATC4, HS3ST1, CXCL12, NPC2, GSTP1, FGFR3, PKM, ARG1, DMXL2, MAGEA6, DIAPH2, CHMP6, PRKD3, CD163, AKR1C3, PRTN3, MAGEA3, FTO, RASGRP1, MS4A6A, GATM, RPS5, GPR183,
FERMT1, MAGEA12, CLDN10, TLR4, SERPINB1, LTA4H, GZMA, PRKAG1, NUP37, STX8, PPP3CA, NFKBIE, WASHC4, PALLD, CTSC, CBX6, GRIA2, IGFBP4, CST3, LRBA, NPL, GALNT1, DAB2, SLC44A4, VCAN,
ELANE, TM4SF1, FGF13, FLNA, TSPAN5, CD59, PSMB3, ADGRE1, PLTP, BCL2A1, GPI, CPD, CYBA, MT2A, BANF1, TNFSF13, ITK, GTF2H5, SSX1, AKAP7, SUV39H1, CENPU, SLC27A2, TPBG, VCAM1,
LUZP1, KCNJ15, EMP3, EDN3, ECI2, EIF5A, CFH, GALNT3, ITGAM, ARPP19, CPPED1, FOXC1, SPINK1, GALNT10, SRPK2, GCA, VOPP1, SELENOP, HNMT, MIF, PEA15, C5AR1, ENO1, PRKACB, HHEX,
CNOT4, FAM117A, ANG, TMEM134, CSRP1, SULT1C2, TESC, BLVRB, CLU, IL1R2, PERP, MICB, DLST, NAMPT, SORD, APOH, ALOX5, TNFRSF11B, BAD, PPP1CA, SALL1, ANKMY2, GPR65, E2F2, MT1E,
MNDA, NINJ1, TPI1, GPR171, FPR1, MT1HL1, SPP1, RPL29, SAMSN1, TGM2, HOPX, CHMP2A, TNKS2, PKIG, LGALS4, CLEC7A, GNA15, IGFBP2, SORL1, HIRA, MT1H, RHOB, KLRC3, GASK1B, HSPB1,
VSIG4, C3AR1, MT1X, GZMB, CDC42, POLR2I, MMP1, KRT18, CLEC11A, SERPINA1, ALDH6A1, PFKL, CAPNS1, FLOT2, CSTA, MAFB, AKR7A2, HSBP1, PRKCQ, PGAP3, BMP4

Down-regulated or lower (241):
MX1, ISG15, PRKCH, FUT1, NEFH, CALML5, KCNS3, CLIC5, ITPR3, RND3, SIK1, ROBO1, KRT14, SPRY4, CD93, FBLN1, ECM2, LGALS3BP, ADGRL2, TSPYL5, IRS1, NR4A2, TTN, GEM, PTPN3,
CTBP1, ABCA8, MOXD1, THBS4, REC8, TFPI2, PAPSS2, ASS1, TMEM45A, GNAI1, MEIS2, KDR, MTUS1, PID1, RHBDF1, MUC5B, CCND1, PDLIM3, B4GALT3, MYO1B, EGFL6, JCHAIN, ASPN, MFAP5, STMN2,
GPRC5A, NOTCH3, CD36, LRRC8D, CA4, SCGB1D2, NELL2, THBD, CDC25B, AKR1C2, MN1, MMP10, IFI44L, MALL, RSAD2, PANK3, SLIT2, E2F5, RLN1, HSD17B1, TSPAN7, CNTNAP2, PTN, ADCY1, GLS,
CEMIP, COL6A3, EGR3, FA2H, KRT23, NCAPD3, ST6GAL1, CA2, PTGES, PLK2, NARS2, TNNC1, CHRDL1, TMSB15A, TUBB2B, KLK10, DCLK1, HDAC9, EHD3, VEGFA, TENT4A, FZD6, TPPP3, CAV1, KLHL41,
ADH1B, NLGN4X, GAS1, CHP2, ZFPM2, ARMCX1, SCGB2A2, ADGRG2, PRSS8, DCN, CALCA, S100A4, IKZF1, SCUBE2, PSD3, SERTAD2, SERPINB9, ARHGAP29, RBM5, SRC, AMIGO2, PUM3, MLLT3, SRPX, CKM,
SLC16A1, TIMM9, ALDH1A3, CEBPA, C2CD5, RNH1, SERPINF1, SDC1, SCGB1A1, MYL1, ADI1, CLCA4, INSR, FBXW7, CARMIL1, FRZB, TFAP2C, PAK1, CNPY3, LRRC15, CTSV, FKBP9, ATP10B, MEST, RBP1,
SEMA3C, RTN2, PLAC8, SYBU, CADM1, RAPGEF5, TMC5, RGCC, KRT17, CDH5, DNAJB6, SLC38A2, MEF2C, LSM5, SPRED2, ANK2, LAMA5, HPGD, VLDLR, ELOVL5, APOD, LOX, BCAM, DOCK9, PTGS2,
IFI6, GSE1, S100A8, PTGIS, LAMP3, RBM26, MTRR, CD200, NVL, TIMP3, AMOTL2, REEP1, ADCY9, IPO13, ENAH, OAS3, EMP2, CXCL2, EXPH5, CYP26B1, CMAS, MET, SOX11, RET, MAB21L1,
SCGB2A1, NOTCH1, AREG, ITIH5, DAXX, SPRY1, SLCO4A1, FLRT3, OLFML2A, AZGP1, ZNF536, MYBPC1, CFB, FCMR, NIT1, GPNMB, PRKAR2B, NID2, PPL, KRT16, EXT1, ELOVL4, PRPF4, DEPTOR, DNAJA3,
JCAD, PSIP1, ST18, TBC1D9, IFIT1, SPON2, IFI27, EPB41L4B, GJA1, SLC6A14, CYP4B1, PDZRN3, COMP, KANK1, LPL, NAV2
